Organism: Homo sapiens
Source: Enrichr library LINCS L1000 Chem Pert
Set type: genes differentially expressed after treatment with a drug or compound
Resource: https://clue.io/

Up-regulated or higher (33):
TSPAN4, BBS4, HLTF, AURKA, DICER1, C2orf68, APBB2, IGHM, SMC1A, BMP5, RBMX, HSPH1, ATP2B2, POLD4, PTK2B, NFATC3, CAPZA2, SYNGR3, AMZ2, ZNF586, COLGALT2, ASB4, DPP6, CDC40, CEP97,
HADHA, HEBP1, ALDOB, MELK, HLF, PHGDH, KANSL1L, SMNDC1

Down-regulated or lower (16):
- IGFALS (insulin like growth factor binding protein acid labile subunit)
- MTMR7 (myotubularin related protein 7)
- MAP2K2 (mitogen-activated protein kinase kinase 2)
- NRIP3 (nuclear receptor interacting protein 3)
- MEIS3P1 (Meis homeobox 3 pseudogene 1)
- TG (thyroglobulin)
- HAVCR1 (hepatitis A virus cellular receptor 1)
- AOX1 (aldehyde oxidase 1)
- NCR3 (natural cytotoxicity triggering receptor 3)
- LDHC (lactate dehydrogenase C)
- DTNA (dystrobrevin alpha)
- NBR1 (NBR1 autophagy cargo receptor)
- ATP6V1D (ATPase H+ transporting V1 subunit D)
- IGF2R (insulin like growth factor 2 receptor)
- MVB12B (multivesicular body subunit 12B)
- CYP2E1 (cytochrome P450 family 2 subfamily E member 1)

Set: CPC008 PC3 6H-ncgc00182364-01-10.0
